Organism: Homo sapiens
Source: Harmonizome dataset CMAP Signatures of Differentially Expressed Genes for Small Molecules
Set type: small molecule perturbation
Association: gene-small molecule associations by differential expression of gene following small molecule perturbation
Measurement: gene expression by microarray

Increased expression (98):
ABCB6, AHI1, APBB2, ATG12, BTBD7, C10orf95, CACNA1G, CACYBP, CD8A, CDC25C, CLCN2, CLUHP3, CRELD1, CUL7, CYP1A1, CYP1A2, CYP1B1, DHODH, DNAJC6, DYNC2H1, EEF1D, ENPEP, EXPH5, FBXO9, FLJ11292,
FLJ42627, FLT4, FRMPD1, GRM4, GRM8, GSTM1, GTF2A1, HAMP, HLA-DPA1, ICAM1, IDS, IPO8, IPO9, JUN, KCNG1, KIAA0894, KLF9, LLGL1, LOC647070, LTC4S, MCM3AP, ME3, MLX, MOCS1, MZT2B,
NEAT1, NKX3-2, NPHP4, OGFOD2, PDAP1, PLCB3, POLH, PPP2R3A, PPT2, QTMAN, RAG2, RAPSN, RETREG1, RFTN1, RGS14, RIMS2, RIOK3, RNF24, ROBO1, SAPCD1, SATB2, SEMA3F, SGSM3, SLC2A11, SLC38A7,
SMC1A, SPACA9, SPOCK3, SRSF11, SULF1, TACC1, TAF1C, TAP2, TCF7L2, TEX261, TMEM212, TMPRSS4, TNRC6B, TPCN1, TPMT, UBQLN4, USP34, VDR, VIPR1, WAS, ZNF248, ZNF287, ZNF37BP

Decreased expression (100):
- CDC37L1 (cell division cycle 37 like 1, HSP90 cochaperone)
- SEC61A2 (SEC61 translocon subunit alpha 2)
- KRT15 (keratin 15)
- VCPIP1 (valosin containing protein interacting protein 1)
- LYPD3 (LY6/PLAUR domain containing 3)
- TMEM115 (transmembrane protein 115)
- RPRM (reprimo, TP53 dependent G2 arrest mediator homolog)
- ITPRID2 (ITPR interacting domain containing 2)
- CYB5R1 (cytochrome b5 reductase 1)
- ALKBH4 (alkB homolog 4, lysine demethylase)
- CTAGE9 (CTAGE family member 9)
- FCHSD2 (FCH and double SH3 domains 2)
- STEEP1 (STING1 ER exit protein 1)
- ZBTB39 (zinc finger and BTB domain containing 39)
- ZMAT5 (zinc finger matrin-type 5)
- RNF2 (ring finger protein 2)
- NAP1L2 (nucleosome assembly protein 1 like 2)
- SCML1 (Scm polycomb group protein like 1)
- ZNF250 (zinc finger protein 250)
- EMD (emerin)
- FAM174C (family with sequence similarity 174 member C)
- CARD8 (caspase recruitment domain family member 8)
- BIK (BCL2 interacting killer)
- SOAT1 (sterol O-acyltransferase 1)
- NDFIP1 (Nedd4 family interacting protein 1)
- ZNRD2 (zinc ribbon domain containing 2)
- QARS
- SLC25A40 (solute carrier family 25 member 40)
- TAGLN (transgelin)
- EXOC5 (exocyst complex component 5)
- NLRX1 (NLR family member X1)
- UNC119 (unc-119 lipid binding chaperone)
- ETAA1 (ETAA1 activator of ATR kinase)
- TEDC2 (tubulin epsilon and delta complex 2)
- TMEM267 (transmembrane protein 267)
- CPAP (centrosome assembly and centriole elongation protein)
- KIF3A (kinesin family member 3A)
- PCNX4 (pecanex 4)
- FIP1L1 (factor interacting with PAPOLA and CPSF1)
- IRF2BP1 (interferon regulatory factor 2 binding protein 1)
- NFE2L3 (NFE2 like bZIP transcription factor 3)
- CYP26A1 (cytochrome P450 family 26 subfamily A member 1)
- FOXRED2 (FAD dependent oxidoreductase domain containing 2)
- PIGZ (phosphatidylinositol glycan anchor biosynthesis class Z (Gwada blood group))
- PIM2 (Pim-2 proto-oncogene, serine/threonine kinase)
- MANSC1 (MANSC domain containing 1)
- DHX35 (DEAH-box helicase 35)
- FKBP10 (FKBP prolyl isomerase 10)
- NEDD9 (neural precursor cell expressed, developmentally down-regulated 9)
- RIPK1 (receptor interacting serine/threonine kinase 1)
- TSLIG2 (tRNA splicing ligase complex subunit 2)
- PCOLCE2 (procollagen C-endopeptidase enhancer 2)
- PPCS (phosphopantothenoylcysteine synthetase)
- CRABP1 (cellular retinoic acid binding protein 1)
- ABCC6 (ATP binding cassette subfamily C member 6)
- MICB (MHC class I polypeptide-related sequence B)
- ULBP2 (UL16 binding protein 2)
- MYO1F (myosin IF)
- SEC22A (SEC22 homolog A, vesicle trafficking protein)
- ZNF813 (zinc finger protein 813)
- TMEM254 (transmembrane protein 254)
- FRS2 (fibroblast growth factor receptor substrate 2)
- SLC38A12 (solute carrier family 38 member 12)
- CILK1 (ciliogenesis associated kinase 1)
- MEX3C (mex-3 RNA binding family member C)
- AP1S1 (adaptor related protein complex 1 subunit sigma 1)
- PLIN3 (perilipin 3)
- USP6NL (USP6 N-terminal like)
- TMEM109 (transmembrane protein 109)
- BMAL2 (basic helix-loop-helix ARNT like 2)
- STARD5 (StAR related lipid transfer domain containing 5)
- SUPT3H (SPT3 homolog, SAGA and STAGA complex component)
- ARF5 (ARF GTPase 5)
- FOSL1 (FOS like 1, AP-1 transcription factor subunit)
- YIPF3 (Yip1 domain family member 3)
- HOXC10 (homeobox C10)
- CLSPN (claspin)
- CHST7 (carbohydrate sulfotransferase 7)
- MTHFS (methenyltetrahydrofolate synthetase)
- TUBA3C (tubulin alpha 3c)
- NUBPL (NUBP iron-sulfur cluster assembly factor, mitochondrial)
- GATA6 (GATA binding protein 6)
- RTL10 (retrotransposon Gag like 10)
- DEPDC1 (DEP domain containing 1)
- TFAP4 (transcription factor AP-4)
- SMAD5 (SMAD family member 5)
- ZNF532 (zinc finger protein 532)
- RHBG (Rh family B glycoprotein)
- FRAT2 (FRAT regulator of Wnt signaling pathway 2)
- SYNJ2BP (synaptojanin 2 binding protein)
- KMT5A (lysine methyltransferase 5A)
- ARID4A (AT-rich interaction domain 4A)
- MTSS2 (MTSS I-BAR domain containing 2)
- NME6 (NME/NM23 nucleoside diphosphate kinase 6)
- TGFBRAP1 (transforming growth factor beta receptor associated protein 1)
- LRIG1 (leucine rich repeats and immunoglobulin like domains 1)
- IGFBP6 (insulin like growth factor binding protein 6)
- FKBP2 (FKBP prolyl isomerase 2)
- SLC9D1 (solute carrier family 9 member D1)
- GCHFR (GTP cyclohydrolase I feedback regulator)

Gene list: Y-27632-832
